Organism: Homo sapiens
Source: Harmonizome dataset Tahoe Therapeutics Tahoe 100M Perturbation Atlas
Set type: drug perturbation
Association: gene-drug perturbation associations by differential expression of gene following drug perturbation
Measurement: gene expression by RNA-seq

Increased expression (100):
- GAPDH (glyceraldehyde-3-phosphate dehydrogenase)
- ERRFI1 (ERBB receptor feedback inhibitor 1)
- ARRDC3 (arrestin domain containing 3)
- RPS4X (ribosomal protein S4 X-linked)
- NDRG1 (N-myc downstream regulated 1)
- PABPC1 (poly(A) binding protein cytoplasmic 1)
- CXCL8 (C-X-C motif chemokine ligand 8)
- RPS3 (ribosomal protein S3)
- RPS12 (ribosomal protein S12)
- UBA6 (ubiquitin like modifier activating enzyme 6)
- SPAG9 (sperm associated antigen 9)
- FTL (ferritin light chain)
- NUP58 (nucleoporin 58)
- RPS2 (ribosomal protein S2)
- GUK1 (guanylate kinase 1)
- PRRC2C (proline rich coiled-coil 2C)
- ADAM17 (ADAM metallopeptidase domain 17)
- BLZF1 (basic leucine zipper nuclear factor 1)
- IGFBP3 (insulin like growth factor binding protein 3)
- PCBP2 (poly(rC) binding protein 2)
- RPL11 (ribosomal protein L11)
- RPS17 (ribosomal protein S17)
- ROBO1 (roundabout guidance receptor 1)
- MORF4L2 (mortality factor 4 like 2)
- GPBP1 (GC-rich promoter binding protein 1)
- MCL1 (MCL1 apoptosis regulator, BCL2 family member)
- MKI67 (marker of proliferation Ki-67)
- RACK1 (receptor for activated C kinase 1)
- HNRNPDL (heterogeneous nuclear ribonucleoprotein D like)
- RPL12 (ribosomal protein L12)
- RABGEF1 (RAB guanine nucleotide exchange factor 1)
- FHIP1A (FHF complex subunit HOOK interacting protein 1A)
- SUCO (SUN domain containing ossification factor)
- NFAT5 (nuclear factor of activated T cells 5)
- RPS27 (ribosomal protein S27)
- ABTB2 (ankyrin repeat and BTB domain containing 2)
- RPL37A (ribosomal protein L37a)
- KDM6A (lysine demethylase 6A)
- CPE (carboxypeptidase E)
- EEF2 (eukaryotic translation elongation factor 2)
- TRA2A (transformer 2 alpha homolog)
- CCNL1 (cyclin L1)
- ARGLU1 (arginine and glutamate rich 1)
- VMP1 (vacuole membrane protein 1)
- SMTN (smoothelin)
- RAD23B (RAD23 nucleotide excision repair protein B)
- SERF2 (small EDRK-rich factor 2)
- BCL9L (BCL9 like)
- ARIH1 (ariadne RBR E3 ubiquitin protein ligase 1)
- BMP6 (bone morphogenetic protein 6)
- ELOVL7 (ELOVL fatty acid elongase 7)
- ATP13A3 (ATPase 13A3)
- OXSR1 (oxidative stress responsive kinase 1)
- YBX1 (Y-box binding protein 1)
- RPS8 (ribosomal protein S8)
- EIF1 (eukaryotic translation initiation factor 1)
- RPS19 (ribosomal protein S19)
- MYO5B (myosin VB)
- RPL31 (ribosomal protein L31)
- YTHDC1 (YTH N6-methyladenosine RNA binding protein C1)
- CDK2AP2 (cyclin dependent kinase 2 associated protein 2)
- AREG (amphiregulin)
- YWHAG (tyrosine 3-monooxygenase/tryptophan 5-monooxygenase activation protein gamma)
- FAM162A (family with sequence similarity 162 member A)
- DDIT4 (DNA damage inducible transcript 4)
- NCKAP1 (NCK associated protein 1)
- ARL8B (ARF like GTPase 8B)
- HIF1A (hypoxia inducible factor 1 subunit alpha)
- WDR45B (WD repeat domain 45B)
- TNFAIP3 (TNF alpha induced protein 3)
- RPS29 (ribosomal protein S29)
- DLGAP4 (DLG associated protein 4)
- WAC (WW domain containing adaptor with coiled-coil)
- RNF24 (ring finger protein 24)
- RPL36 (ribosomal protein L36)
- PPP2R5E (protein phosphatase 2 regulatory subunit B'epsilon)
- RNASEH2A (ribonuclease H2 subunit A)
- ELF3 (E74 like ETS transcription factor 3)
- MXI1 (MAX interactor 1, dimerization protein)
- MLF1 (myeloid leukemia factor 1)
- UBAP2L (ubiquitin associated protein 2 like)
- PAPOLA (poly(A) polymerase alpha)
- RPL17-C18orf32 (RPL17-C18orf32 readthrough)
- RPL21 (ribosomal protein L21)
- SEC61G (SEC61 translocon subunit gamma)
- PNN (pinin, desmosome associated protein)
- MT2A (metallothionein 2A)
- RAB6A (RAB6A, member RAS oncogene family)
- RLF (RLF zinc finger)
- DHX15 (DEAH-box helicase 15)
- TMED2 (transmembrane p24 trafficking protein 2)
- NACA (nascent polypeptide associated complex subunit alpha)
- HSPA8 (heat shock protein family A (Hsp70) member 8)
- MED14 (mediator complex subunit 14)
- TBK1 (TANK binding kinase 1)
- RPL8 (ribosomal protein L8)
- ELL2 (elongation factor for RNA polymerase II 2)
- CSNK1A1 (casein kinase 1 alpha 1)
- SRP54 (signal recognition particle 54)
- BCL2L1 (BCL2 like 1)

Decreased expression (100):
- EGFR (epidermal growth factor receptor)
- ASPH (aspartate beta-hydroxylase)
- THSD4 (thrombospondin type 1 domain containing 4)
- LAMC2 (laminin subunit gamma 2)
- ERO1A (endoplasmic reticulum oxidoreductase 1 alpha)
- TXNRD1 (thioredoxin reductase 1)
- HSPA5 (heat shock protein family A (Hsp70) member 5)
- PTPRM (protein tyrosine phosphatase receptor type M)
- H1-0 (H1.0 linker histone)
- LMO7 (LIM domain 7)
- DDX17 (DEAD-box helicase 17)
- PDE4D (phosphodiesterase 4D)
- AGAP1 (ArfGAP with GTPase domain, ankyrin repeat and PH domain 1)
- HSP90B1 (heat shock protein 90 beta family member 1)
- MCTP1 (multiple C2 and transmembrane domain containing 1)
- EFNA5 (ephrin A5)
- SMAD3 (SMAD family member 3)
- LOC112694756 (uncharaterized LOC112694756)
- CEACAM6 (CEA cell adhesion molecule 6)
- FNDC3B (fibronectin type III domain containing 3B)
- SLTM (SAFB like transcription modulator)
- LRP1B (LDL receptor related protein 1B)
- GRAMD1B (GRAM domain containing 1B)
- PITPNC1 (phosphatidylinositol transfer protein cytoplasmic 1)
- OSMR (oncostatin M receptor)
- TMTC2 (transmembrane O-mannosyltransferase targeting cadherins 2)
- STAT1 (signal transducer and activator of transcription 1)
- CD55 (CD55 molecule (Cromer blood group))
- ZMYND8 (zinc finger MYND-type containing 8)
- PTGS2 (prostaglandin-endoperoxide synthase 2)
- LGALS12 (galectin 12)
- RNF213 (ring finger protein 213)
- SLC7A11 (solute carrier family 7 member 11)
- AHNAK (AHNAK nucleoprotein)
- CYP24A1 (cytochrome P450 family 24 subfamily A member 1)
- STC1 (stanniocalcin 1)
- PARP14 (poly(ADP-ribose) polymerase family member 14)
- SHANK2 (SH3 and multiple ankyrin repeat domains 2)
- ARHGAP32 (Rho GTPase activating protein 32)
- MYOF (myoferlin)
- LAMB3 (laminin subunit beta 3)
- KCNMA1 (potassium calcium-activated channel subfamily M alpha 1)
- SLC5A3 (solute carrier family 5 member 3)
- NAMPT (nicotinamide phosphoribosyltransferase)
- GPC6 (glypican 6)
- PGK1 (phosphoglycerate kinase 1)
- GBE1 (1,4-alpha-glucan branching enzyme 1)
- PHLDA1 (pleckstrin homology like domain family A member 1)
- LPP (LIM domain containing preferred translocation partner in lipoma)
- CAV1 (caveolin 1)
- FRY (FRY microtubule binding protein)
- GRB10 (growth factor receptor bound protein 10)
- ANXA2 (annexin A2)
- HERC4 (HECT and RLD domain containing E3 ubiquitin protein ligase 4)
- SUMF1 (sulfatase modifying factor 1)
- LANCL2 (LanC like glutathione S-transferase 2)
- SEMA4B (semaphorin 4B)
- IMMP2L (inner mitochondrial membrane peptidase subunit 2)
- SDC4 (syndecan 4)
- TNRC6B (trinucleotide repeat containing adaptor 6B)
- PRKCA (protein kinase C alpha)
- EGLN3 (egl-9 family hypoxia inducible factor 3)
- DNAJC3 (DnaJ heat shock protein family (Hsp40) member C3)
- CANX (calnexin)
- ZNF638 (zinc finger protein 638)
- LRP12 (LDL receptor related protein 12)
- BZW1 (basic leucine zipper and W2 domains 1)
- CTNND1 (catenin delta 1)
- NPAS2 (neuronal PAS domain protein 2)
- PKM (pyruvate kinase M1/2)
- PPP6R3 (protein phosphatase 6 regulatory subunit 3)
- RAB27B (RAB27B, member RAS oncogene family)
- ITGB1 (integrin subunit beta 1)
- NRIP1 (nuclear receptor interacting protein 1)
- ANKRD12 (ankyrin repeat domain 12)
- ACTG1 (actin gamma 1)
- PATJ (PATJ crumbs cell polarity complex component)
- ANKRD11 (ankyrin repeat domain 11)
- CES1 (carboxylesterase 1)
- HDLBP (high density lipoprotein binding protein)
- GCLC (glutamate-cysteine ligase catalytic subunit)
- SOD2 (superoxide dismutase 2)
- DDX60 (DExD/H-box helicase 60)
- EIF4G3 (eukaryotic translation initiation factor 4 gamma 3)
- TBC1D8 (TBC1 domain family member 8)
- TAS2R14 (taste 2 receptor member 14)
- INTS6 (integrator complex subunit 6)
- LAMA4 (laminin subunit alpha 4)
- PDIA3 (protein disulfide isomerase family A member 3)
- RAB1A (RAB1A, member RAS oncogene family)
- UGDH (UDP-glucose 6-dehydrogenase)
- RALGAPA2 (Ral GTPase activating protein catalytic subunit alpha 2)
- RPS24 (ribosomal protein S24)
- SHTN1 (shootin 1)
- MACF1 (microtubule actin crosslinking factor 1)
- BRWD3 (bromodomain and WD repeat domain containing 3)
- SEPTIN2 (septin 2)
- KRT7 (keratin 7)
- BIRC3 (baculoviral IAP repeat containing 3)
- FNIP1 (folliculin interacting protein 1)

Gene list: Bestatin_NCI-H1573
Bestatin perturbation in NCI-H1573 cell line (Tahoe Therapeutics)
